BRD-K85606544_neratinib_SKBR3_3_h_0.04_um
Homo sapiens, Harmonizome dataset LINCS L1000 CMAP Signatures of Differentially Expressed Genes for Small Molecules

Set type: small molecule perturbation
Association: gene-small molecule associations by differential expression of gene following small molecule perturbation
Measurement: gene expression by L1000 assay

Increased expression (50):
TMPRSS3, FOXG1, BHLHE41, WIPI1, MECOM, PSAT1, VTCN1, FGFR3, TSC22D3, GABARAPL1, NEBL, TJP2, ALOX5, CTH, PALLD, GRB10, MYBPC1, CKB, TRIM2, GABRP, DDIT4, ADD3, ALOX5AP, CDC42BPA, LGR4,
EGFR, CDS1, BBOX1, FXYD3, IL1R1, LMO4, PTCH1, HERPUD1, NFATC3, CLDN3, ANXA1, CCNG2, CLU, GRAMD1C, PEG10, FOLR1, GPM6B, SPRY1, CDK14, ZNF185, 1060P11.3, MAMLD1, ANK3, SEL1L3, CRABP2

Decreased expression (35):
- ATP5F1E (ATP synthase F1 subunit epsilon)
- TM4SF1 (transmembrane 4 L six family member 1)
- GNAS (GNAS complex locus)
- PNP (purine nucleoside phosphorylase)
- CCNE2 (cyclin E2)
- TOX3 (TOX high mobility group box family member 3)
- PRKCB (protein kinase C beta)
- MMP3 (matrix metallopeptidase 3)
- CA2 (carbonic anhydrase 2)
- BEX3 (brain expressed X-linked 3)
- PMP22 (peripheral myelin protein 22)
- DUSP4 (dual specificity phosphatase 4)
- SELL (selectin L)
- AMD1 (adenosylmethionine decarboxylase 1)
- SPRR1A (small proline rich protein 1A)
- IL24 (interleukin 24)
- FABP5 (fatty acid binding protein 5)
- CMAHP (cytidine monophospho-N-acetylneuraminic acid hydroxylase, pseudogene)
- PFDN4 (prefoldin subunit 4)
- CXCL11 (C-X-C motif chemokine ligand 11)
- CXCL9 (C-X-C motif chemokine ligand 9)
- CEACAM5 (CEA cell adhesion molecule 5)
- CXCL13 (C-X-C motif chemokine ligand 13)
- MAT2A (methionine adenosyltransferase 2A)
- CTSH (cathepsin H)
- LSM5 (LSM5 homolog, U6 small nuclear RNA and mRNA degradation associated)
- IL13RA2 (interleukin 13 receptor subunit alpha 2)
- FCMR (Fc mu receptor)
- PLAC8 (placenta associated 8)
- RPS27L (ribosomal protein S27 like)
- NELL2 (neural EGFL like 2)
- TSPAN8 (tetraspanin 8)
- JADE2 (jade family PHD finger 2)
- CCND1 (cyclin D1)
- HES1 (hes family bHLH transcription factor 1)
